Cell-essential genes in HEK293-A
Homo sapiens, BioGRID ORCS

Authors screened for genes essential in a WT HEK293A cell line

Cells: HEK293-A (Embryonic Kidney Cell Line)
Setup: Timecourse, 21 Days
Phenotype: cell proliferation
Library: Toronto Knockout version 3 (TKOv3) (CRISPRn, knockout, Cas9)
Format: Pool, negative selection
Genes scored: 18053
Analysis: BAGEL
Study: Feng X (2022), PMID 35559673

Hits (2050):
RPS11, BUB3, LRR1, RCL1, HSPA9, INTS11, PES1, GPN3, EIF3F, ATP5F1B, ELOB, ELP5, PRPF8, PRPF38A, SUPT6H, NUP50, CPSF4, FTSJ3, DHX9, PRPF38B, PSMA4, RPL8, EIF3A, RARS2, PSMC6,
RPL14, ELL, HEATR1, PSMB7, WDR82, RAN, NXT1, MRPL41, DBR1, CPSF1, NUP93, RANGAP1, POLR2C, VARS1, PSMB4, POLR3H, RRM1, POLR1B, RPL10A, XPO1, CSNK2B, SRP14, HEMK2, IBA57, CCT3,
RACK1, TLK2, CLNS1A, CCT6A, CDC123, TEFM, NUP153, ALG1, EIF3E, RPL11, NGDN, MRPL13, POLR3B, KPNB1, PDAP1, GRPEL1, PCBP1, HNRNPK, SF3B3, EXOSC4, CCT4, CENATAC, SNRPA1, MTG2, SS18L2,
NOC4L, RTCB, NEDD1, NOP16, PSMA2, EIF3D, SF3B4, ACTR2, CDT1, POLR2L, PSMA3, RPP21, WEE1, PSMA5, ACTR10, PSMD11, RPS9, RBM25, PSMB2, TSFM, NHP2, CIAO2B, DDX24, SSU72, GINS2,
KTI12, ALG2, BUD31, EIF3B, CSTF1, PSMD2, NLE1, DDX11, RPL38, TRAIP, DAD1, NUP133, NOP58, QRSL1, MARS2, ATP2A2, SNW1, DHX15, DDX51, UTP4, CDCA8, SYMPK, PLK1, CACTIN, CDC6,
URM1, EIF3G, ISG20L2, PDPK1, PSMA7, SBDS, MPHOSPH10, TCP1, POLG2, LSM2, EIF4A1, POLR2D, UTP20, CDK7, SAE1, NUP85, NAA25, CHORDC1, EEF2, WDR1, PSMA6, LAGE3, CDC37, PMPCA, UTP6,
RRP9, FBL, NOP9, GPN2, NUDC, RPL3, GNL3, ELP6, STRAP, URB1, TXNL4A, WDR5, HAUS3, WDR77, PCNA, RPS3, EXOSC5, MRPL38, ZNF407, TIMELESS, CDCA5, LTO1, MRPL28, SF3A2, RMP24,
PSMC5, EIF3M, SF3B1, NDC80, DYNC1I2, FEN1, EIF5B, COX7C, MTOR, KAT8, SNRPD2, ACTL6A, ZNHIT2, UBE2M, EXOSC7, LSM7, RPS2, RPA1, GPN1, PSMD7, SRSF1, RPL18A, PTCD3, SNRPD1, SKA2,
CDIPT, ETF1, VARS2, RRN3, DCTN2, ACTR3, CINP, COX5A, DDX21, MAD2L2, PSMD12, SF3A3, TONSL, SPOUT1, LARS1, COPA, GMPPB, PRMT5, CCT2, NCBP2, GEMIN5, WBP11, MTREX, SUPT16H, TBCA,
MED14, EIF2S1, GPS1, PRPF31, THAP1, ENO1, EIF3J, WDR18, THOC3, TIMM44, EIF2B1, SAMM50, NXF1, MST1, HAUS8, WDR74, HYOU1, MOCS3, MRPL53, CDC73, AFG2B, RBBP4, PSMG3, CTCF, IMP4,
NELFB, SMC4, DDX39B, ALYREF, MRPS34, WDR33, AARS1, CENPC, CDCA3, ESPL1, POLR3C, SMU1, NAA38, ABCF1, EXOSC6, DHDDS, SARS1, HNRNPL, DRD5, NAE1, NOP2, HIRA, DHX37, THOC7, TEX10,
GET1, TSEN54, RFC2, MRPS16, CENPW, CENPM, FARS2, NOL6, EXOSC2, PPP1R12A, TTC27, RPP14, NUP205, SLC7A6OS, NAA50, PELP1, DUT, TEDC1, HYPK, TSR1, CFAP298, DDX55, CTDNEP1, NVL, RPL35A,
UBE2I, PSMB5, DCTN5, DKC1, UTP11, VPS29, HINFP, TBCB, OIP5, MED26, ARPC4, PREB, EIF3I, DDX56, DHX33, LSM3, GTF2A2, POP5, RPL30, RABGGTB, POLRMT, SYS1, TRAPPC4, PAFAH1B1, NIP7,
NOB1, NDUFA13, TAF13, MRPL45, TOMM22, CDC27, IGF1R, FCGR1A, EIF2S3, RIC8A, MED30, INTS8, PPP1R2, SEPSECS, DIS3, PISD, TFB2M, ATP5PO, KNTC1, PSMB1, UQCRFS1, MED18, PDCD11, IPO7, ATP5F1D,
RPA3, MRPS23, COPS5, ZBTB11, XRCC5, RAD21, ZNHIT3, TDG, NSMCE3, FARSA, ACTR1A, ORC6, FAU, THOC2, SART3, CHAF1A, RRP7A, TUBG1, RPS23, PARS2, ZZZ3, KARS1, ERCC2, NUP155, RPL27A,
NUP214, EIF4A3, HSPA5, SF3B5, RTEL1, TPT1, RPS19BP1, PUF60, ZPR1, ARF4, KIN, WDR75, RPS15A, RAD9A, TACC3, BYSL, RPLP0, TUBGCP4, SUPT4H1, HSPA14, CYC1, DHPS, TICRR, RPSA, DDX46,
CENPN, TUBB, CDK9, CCDC86, LUC7L3, YARS1, SNRNP200, MRPL22, SLC35B1, RPS5, RNF8, CPSF2, MRPL57, GINS3, RPP30, RPL18, CPOX, NCAPD2, ELP4, SUPT5H, GEMIN8, OGT, SDE2, IPO13, RIF1,
MIS18BP1, MTPAP, RPL13, RPP25L, DDX23, LCN10, PPP1R8, LCN8, LARS2, LSM6, TRAPPC1, RFC3, PRPF40A, MCM3AP, ILF2, GTF3C5, CCT8, PRMT1, EXOSC8, HNRNPU, C1QBP, RAD1, CCNH, CFDP1, CCNK,
PAK1IP1, EEF1G, CENPA, SF1, CIAO3, HAUS4, ZNF207, HSD17B10, BRF1, RNGTT, RFT1, QARS1, RPL23, RTTN, CWC22, RACGAP1, IARS1, PSMC3, GARS1, ASH2L, DSN1, TFAM, MED17, PMF1, NIPBL,
RABGGTA, PTPN23, NDOR1, NUF2, CDC45, CCT5, FARSB, KATNB1, ROMO1, BANP, GTPBP8, CIAO1, CHCHD1, CKAP5, PABPN1, CDC7, VPS35, ELP3, CHERP, TRAPPC11, RPL35, ARCN1, CHCHD4, SETD1A, MRPS12,
DDX59, RPS25, SPCS2, MFAP1, SSRP1, RHOA, POLR3K, ATP6V0C, DSCC1, POLR2I, CDC40, RPS19, PSMD4, AFG2A, DAP3, GTF2E2, DDX41, AAMP, SEC61A1, NUP43, DDX10, RPAP1, IMP3, CCT7, METTL16,
TRAPPC3, PCID2, COPB1, PLRG1, ANAPC4, HUS1, NUP98, AATF, CEBPZ, AFG3L2, SUPV3L1, CHTF8, MAP2K7, SMC1A, OXA1L, EIF2B5, NUP88, EXOSC3, RPL7, RPL27, FXN, CUL2, POLE2, TWNK, PSMC1,
WDR24, PFN1, PPP4C, PRPF19, POP7, WDR12, PPP1R15B, SNAPC4, CDC5L, UBA52, RPF2, NOL11, EIF1, PRPF4, RRS1, NUP62, FNTB, PNN, SMC3, RPL36, CCNA2, PPIL4, DDX49, PNPT1, PFDN2,
UPF2, DHX8, ERH, AGAP2, TBP, CFL1, RUVBL1, MRPL17, KPNA6, RAE1, RNF4, COASY, POLR1G, NDUFB7, DDOST, PDCL, DDX3X, PTPA, POLR1C, BUB1B, RNMT, COPS6, WDR43, CNOT3, TIMM22,
DYNLRB1, EEF1A1, RPS13, YRDC, GLRX5, TAF6, INTS9, MRPS11, POLR1A, AFDN, YTHDC1, GTPBP10, SEM1, GEMIN2, TRIT1, TOMM40, PHAX, PTDSS1, BUD23, DDX6, PRPF3, ATP6V1B2, PGD, MECR, GFER,
POLD2, MRPL12, RBBP5, PSMD13, ALG13, RPS18, C19orf25, NUS1, EFL1, ATXN7L3, TIMM10, TRMT61A, MRPL44, METTL3, JUN, EIF2B3, TBCD, KIF2A, GUK1, NOL7, UBA2, NARS1, HAUS1, OPA1, CTC1,
CDC16, NDC1, PPP2R2A, ZNF574, PPP1CB, ANAPC11, DNAJC17, WDR25, CDK11A, SMNDC1, SRSF3, CSE1L, KIF18A, AURKAIP1, PLK4, ZNF830, MCM4, COPB2, RBM39, KRR1, CHEK1, DPAGT1, DNTTIP2, MRPL33, DRAP1,
RBM17, PHB2, RPS14, MBD6, CUL3, LARP4, SMG5, MRM2, GET3, YJU2, OTUD5, AQR, POLR2H, CDC23, DMAP1, HDAC8, DONSON, CTNNBL1, ERAL1, SRP9, VPS25, WARS2, UTP23, SSR2, CRCP,
SLBP, MSTO1, COL1A1, POLR2G, RPL4, SPC25, RMP64, NSF, THOC1, STT3A, KAT2A, MRPL37, NUFIP1, LSG1, KIF23, RPL37A, SF3A1, COPS8, RPL34, KIF11, MRPS6, WARS1, SETD1B, KPNA2, SAP18,
ELOF1, RANBP1, NFYC, PSMD3, TELO2, SDAD1, MRPS18B, LCN15, CUL1, DOHH, TAF8, SLC22A31, GTF2A1, NDUFS2, EIF6, MRPL14, MED25, IPO9, POLR1D, UTP15, SACM1L, MCMBP, TUFM, AURKB, PCF11,
MRPL2, MRPS14, METTL1, DIDO1, ATP6V1D, RAB1B, SF3B2, NUP188, TUBD1, DDX27, PFDN1, YBEY, RCC1L, UBA3, DNAJC11, LONP1, TTC4, RMI1, NOP56, MRPL34, ATP6V1A, LCN1, MIPEP, DNM1L, VPS72,
RIOK2, TAF5, MALSU1, PSMC2, MRPS21, SNRNP40, ILK, XRN1, KPNA1, ZFX, TUBE1, MCM2, PELO, PSMB3, UQCRH, GCSH, MNAT1, CTU2, MFN2, ABT1, TMED2, PRELID1, RBFA, HSCB, ARNT,
BAK1, MAT2A, SKIC8, ISCU, BRD8, BAP1, PWP2, MED24, RPL10, ELP2, PSMG1, GRB2, RRP1, CDK12, GPI, NAA20, GTF2F2, SOD1, PSMD14, HAUS5, MAP3K7, CENPT, SKA3, HAUS6, POLE,
RPP40, MED8, GTF2H3, ATR, INTS2, PKMYT1, ANAPC2, PDCD7, NOL10, RBX1, SPEN, DNAJA3, KDM2A, SCFD1, RPN1, NOP14, TOP3A, AHCY, RAD51D, SOD2, MRPL35, NR2C2AP, CARS2, ARF1, CLASRP,
LIAS, NONO, CRAMP1, NAA35, TSR2, XPO5, MTRF1L, ATP6V1F, TUBGCP3, UROD, TLN1, RPA2, HNRNPH1, NDUFAB1, APOLD1, NSMCE1, SRCAP, ARL2, CMPK1, NOLC1, EFTUD2, TXN2, MYC, MIS18A, RPL28,
RPF1, KANSL3, MAK16, ADSL, IRS2, DNAAF10, TADA2A, THOC6, NAA30, DPY30, NRF1, MRPS2, RNASEH1, GLE1, DPP7, ANKLE2, CPSF6, AQP2, MRPL15, TAF1C, NUP58, INPP5E, DARS1, UBAP2L, ORC1,
SMARCD1, HTATSF1, PTP4A2, CENPI, TINF2, COMMD3, TAF10, WDR46, NPAT, PDE12, GADD45B, KIF20A, TSEN2, POP1, YKT6, TDP2, SBNO1, PTBP1, DARS2, NAT10, TAF12, LYRM4, POLR2E, VCP, MRPS24,
MRPL10, NCKAP1, INTS3, SLU7, DOLK, CENPO, ANKRD49, MRPL24, NAA10, TJP3, PTPMT1, MRM3, ARPC2, U2AF1, ECD, URB2, SAMD4B, LETM1, RAD51, YEATS4, SUDS3, BOP1, ARHGEF17, STAG2, MED6,
PSMC4, ABCE1, UTP14A, FAM234A, ZW10, LARP1, KANSL1, DND1, ATP6V0B, PSMA1, DNLZ, CENPK, U2AF2, TANGO6, SRBD1, RPIA, TPI1, ZFC3H1, ZNF622, HSP90B1, NDUFAF3, COA7, VPS28, SMG1, FANCM,
RBM48, MASTL, MRPL40, NSUN4, PET117, CALML6, H2AZ1, EIF5, NSMCE2, PLEKHG2, RFC5, CTDSP2, PLEKHM1, FBRS, GSPT1, SRPRB, TOP2A, TAF11, PDCD2, TAF3, UBE2S, PPP2R1A, MMS22L, ATL2, SETD2,
CTPS1, FLYWCH1, UBL5, TIPRL, RUVBL2, EIF3H, ERCC6L, TRMT112, PCYT1B, DYNC1LI1, GCN1, TRMT6, NOC2L, ALDOA, RHOT2, INTS4, RHBDL1, EGFL7, TPR, TIMM50, MAU2, THG1L, NAB2, BANF1, VIRMA,
RNASEK, GNB1L, NEDD8, IQGAP3, DDB1, NDUFA11, HDAC3, CARD9, MED20, RPP38, PDCD5, UBR5, PPAT, STT3B, PSMG4, CIT, WDTC1, PRORP, TUBGCP5, NCAPH, SRSF7, NDUFAF8, RTF1, ZSWIM8, DTL,
TRAPPC8, SNUPN, RFC4, GEMIN7, PSMD1, KIF14, COPE, PSMD6, EIF2S2, NUCLEOLIN, RANBP2, MSRB1, TPX2, RPLP1, CNOT1, SEC16A, WBP1, YAP1, RPS3A, SRP19, ZBTB17, VMP1, GBF1, RPS8, MCRS1,
CSTF3, CFAP410, UTP25, SNRPE, RNASEH2A, CNPY2, RNPS1, CDC20, COPS4, INTS1, RPS16, PAXIP1, SNRPB, HMGCR, CHMP5, RRM2, ERCC1, TEDC2, PTPN6, NOL9, NOC3L, EARS2, RPAP2, NUDT4, SEC61B,
C1D, DUSP12, TMA16, DCTN3, PPP1R11, SHMT2, ISCA1, NDUFS1, SETDB1, ARHGDIA, TARDBP, DDX47, RBM15, COX15, GNL2, TARS2, PDRG1, AIFM1, NCAPG2, XRCC6, FBXO5, SFSWAP, PRKRIP1, KANSL2, SMC5,
EXOC4, RRP15, DBP, TBCE, MRPS7, DNAJC4, EIF2B2, NDUFB10, ERCC3, KIAA1143, ELP1, PLPPR3, EIF4G1, ANAPC1, RNF40, TOR1AIP1, EIF1AX, HSP90AB1, SHQ1, CARS1, EME2, NDUFV2, STAT5A, MEAF6, HIP1R,
CCNC, UTP3, SINHCAF, MOB4, COX6B1, CDC42, ZFR, MED21, HIKESHI, NELFA, KLF16, TSLIG1, TBL3, NOL12, FBXL16, TMEM242, SSR3, BCS1L, PWP1, EXOSC9, NDUFB4, BABAM1, CS, INTS5, EIF2B4,
ABCB7, SARS2, RPL15, LSM5, EXOC3, SEH1L, ESPN, CDK1, DDX18, DHX38, POT1, MED12, POLR3A, GALNT6, COG8, TAB1, TBCC, ANGPTL8, PRP4K, MLF2, MAPK8IP1, LYPLA2, MARS1, THOC5, SNRPF,
ADPRS, TOE1, POLR3E, RIOK1, ATP5ME, POLR2B, NPLOC4, MCPH1, SNRNP27, RRP12, BRMS1, PLEKHG6, EXOSC10, LIN9, MTHFD1, NOP53, NDUFS3, MRPL54, AASDHPPT, TRMT1, SLFNL1, TUT1, IMPDH2, PGK1, ARHGEF25,
GPKOW, MRPS35, CPSF3, SUGT1, XRN2, DLD, ITGB1, AHCTF1, MED15, MRPL18, MED11, MAD2L1BP, GAPDH, ZC3H3, LAS1L, HUWE1, DPF1, SUGP1, ANAPC13, MVD, SMARCA5, ORC2, NOTUM, COQ5, DAO,
NAPA, MEPCE, MRPL21, NMD3, LTV1, RBMX, HBQ1, TRIM37, ANAPC5, RPL12, POLD3, KXD1, RPL19, PI4KB, NELFCD, HMGCS1, LINC02875, RPUSD3, DBF4, PIH1D1, TOMM70, SRSF11, PSTK, NFE2L3, BORA,
NCF1, ZNF205, MMS19, SCAMP4, OXCT2, CELF5, SEC63, RPN2, AC007431.1, COX5B, INTS13, MRPS28, DPH7, HNRNPA0, TRIM46, EIF4B, RPL5, DCAF15, DTYMK, DUS3L, AP2S1, AURKA, SCO2, AKIRIN1, TERF2,
TOP1, VCF1, RTN3, MINDY1, REXO1, ALG14, MMGT1, INAFM1, TRRAP, TRUB2, ADAMTSL4-AS1, NUTF2, COQ10A, PRPF39, MED13L, INA, SMC2, GTF3C1, NDUFB8, COX11, NUP54, FOXA3, TBX21, RNF113A, MRPS30,
UPK3BL1, WDR70, SART1, KIF20B, PPIL2, RXRA, TRNT1, PMPCB, TAMM41, EP400P1, WDR62, GTF2B, INTS15, FDX2, RPLP2, GTF2H1, RNF168, LCN6, MRPS18A, PIK3C3, DNAH10, AMHR2, SNF8, DNA2, RHOF,
ZNHIT6, LMNB1, PNO1, FCF1, CD69, RSRC2, SRFBP1, TTC1, MEMO1, E4F1, GTF2H4, RPL32, ASNS, RBMX2, MIOS, DDX5, BCCIP, NFATC2IP, UBE2Q1, PARD3, NAA40, MRPL50, MRPL3, ARF3, MARCHF9,
SRF, NUDT19, RCC1, ZWINT, PHF2, HIGD1B, POLR1E, NDUFB9, MRPL11, FOXH1, PSMD8, NCSTN, DLL3, ECT2, NAPG, DGCR8, PPP6C, INTS10, SAP30BP, COA5, PDXDC1, VPS52, ATP6V1G1, CDK2AP1, SOAT2,
DHFR, ELAC2, MZT1, PPP2CA, NAA15, SP1, TMX2, POLR2A, KNL1, MORN3, RPS27, GMPS, WDHD1, MTIF2, MCM5, DDX54, PRRC2A, CCDC137, GADD45GIP1, DNAJC9, UAP1L1, EFNA4, JMJD6, TIMMDC1, NDUFB11,
PMEL, GATC, NARS2, FAIM2, SARNP, SLAMF9, RPL7A, EEFSEC, RMND1, RERE, ABCC6, MON1A, TAF4, USP39, UXT, ARX, CD27, OGDH, AHR, TAF2, TOMM20L, RICTOR, NECTIN2, PERM1, UBQLN4,
POFUT4, PIGM, REV3L, TFB1M, ZMYND19, ATP6V0D1, WAPL, NACC2, DPH1, HSF1, MPP3, COQ4, MED16, TRNAU1AP, ASF1B, CXXC1, CAMSAP3, TXLNA, DDX52, CPAMD8, DBF4B, OTUD4, APOF, TTI2, EIF4E,
C8G, CRNKL1, GON4L, SLC34A3, CLCC1, KCNK16, EMC1, SMARCC2, PDZK1, SPACA4, FOXM1, ILF3, ARMC7, CIAPIN1, SRP54, DPM1, SERBP1, CYB561D1, NUDT21, GATAD2A, WDR3, MRPL39, TMEM161A, RNF208, POMT1,
ZBTB45, CLSPN, HOXC10, DCAF7, NOM1, SEC13, SRRT, TEPSIN, ATP5PD, DIPK1B, NSMCE4A, PI4KA, BHLHA15, ENSA, RHOD, PZP, CENPX, USE1, TMEM151A, RPS4X, RSU1, TCOF1, CCDC22, POLR1H, TRMT10C,
NT5C1A, IDE, VMA21, GFI1B, CDH2, ZNF236, NUDT17, CCDC62, PPOX, COX17, ANKRD17, JMJD8, SDHB, SREK1IP1, SSBP4, UNC45A, SPDL1, TP53BP2, SENP6, DYNLT1, TNPO3, C16orf89, BTAF1, CFAP20, U2SURP,
STAB1, IPO11, IKBKG, AMIGO2, NFU1, DNAJC14, ARRDC1, CCNB1, TIMM29, CCDC43, C12orf71, TTI1, NUDCD3, WDR4, GPATCH1, ABHD17A, ENTR1, PALB2, PGAM5, IFRD2, AIRIM, ZBTB2, HJV, DOCK7, ATP5F1A,
PITRM1, PRELID3B, GGPS1, B3GNT3, UQCRB, PDK3, PAF1, YY1, ASB6, DCAF13, LRPPRC, NKAPD1, SNAPC2, ZMYND10, RFWD3, FURIN, USP7, NCBP1, DPH5, PLS3, ATP5PB, FMC1-LUC7L2, UMPS, DDX28, PLCE1,
ZNF384, GTPBP3, CHAF1B, RHBG, UBR4, PIM1, BRIX1, COX20, ZCCHC9, METRN, HCN3, SUGP2, NMT1, HECTD1, TRA2B, XTBD1, SMTNL2, RPL39, RHBDF1, RPE, MGRN1, PET100, MRPL43, MIS12, STAC3,
RABL6, SMG7, RPS29, ACAD9, CEP57, SH3GL1, RAD17, DIABLO, MBTD1, EWSR1, PPRC1, NAF1, PIAS4, B3GAT3, MRPL36, SNRNP70, INO80, C1orf56, ISCA2, TBKBP1, KIF22, CNOT4, MAD1L1, PRSS27, TEN1,
TRIO, TAF1A, INTS6, RBM42, XAB2, RAC1, SMS, GPS2, HARS1, TMEM258, GRSF1, B4GALNT1, LSM12, PPM1J, PARN, EIF5AL1, PSMB6, RBMS2, PARL, MDN1, TSEN34, PYROXD1, TIGD7, HMBS, DLST,
ACKR5, RBBP6, CCDC77, PFKM, GALK1, BRI3, NPDC1, POLA2, DDI2, RBM14, ZNF276, TTYH1, UQCC2, COXFA4L2, FOXRED1, TAGLN2, KDELR1, RSAD1, PRUNE1, MED23, DMWD, VAC14, CTR9, TMEM160, NDUFC1,
BRD4, POLR3D, CTDP1, C12orf56, NOPCHAP1, DMRTB1, CELA1, POLQ, VBP1, FBP1, SKP1, WWTR1, MRPS10, NRDE2, ZC3H11A, FSCN2, SCNN1D, C19orf53, VDAC2, PSMG2, VMA22, CCDC47, INHBE, PIP5K1A, NDUFB5,
SNU13, KREMEN2, CLIC3, STIP1, TRIAP1, EMC4, ACY3, ITGAV, SYCE2, NELFE, GZMM, CENPH, TUBGCP2, GOSR2, CARM1, MCM10, MICOS13, GEMIN4, HAGH, ZC3H10, LIMS1, TSLIG3C, PRIM1, SEPTIN4, PPP1R35,
CALR3, TOMM20, COPZ1, UBA1, DUSP13B, SLC25A3, MLST8, POLR2F, DNAJC8, TYRO3, KIFBP, VPS13D, LSM10, SMPD3, C2CD4D, CAMSAP1, NSL1, KCMF1, LSM11, MTX1, BLM, TMEM167A, HBZ, FAM89B, XPOT,
CWF19L2, BEST4, NUMBL, NOTCH2NLA, GPR137C, CSPG4, PDSS2, ABHD11, COG1, NXPH4, SHOC2, RSPH6A, NFS1, RAPGEF3, AQP6, PCBP2, LRRC73, PEX39, C16orf86, RPTOR, MED7, SPSB3, MCM6, ENTPD2, REXO2,
DPH3, MRPL51, PGS1, CHMP7, GPATCH8, SNIP1, DNAJC22, GPR61, ATM, AGPAT2, CORO1C, MTFMT, MYG1, BRCA1, NCAPG, ADM5, RPAP3, GLIS2, MZF1, CASC3, METTL17, TSSK6, ARHGAP42, ZBTB35, SLC38A2,
VOPP1, ABCA2, LUZP4, LTB4R2, SIGLEC6, KLHDC3, SYVN1, CATSPER1, MRPL48, USP34, GLS2, PAQR4, PFDN6, C10orf71, WASF2, FBXL12, YPEL5, SRP68, WDR83, DENND10, PPIH, RC3H1, UBTF, CHST8, YAE1,
UBE2L3, MAPT, DNM2, CLPP, L3MBTL2, RHOG, RNASEH2C, SGF29, LSR, HDAC5, ANTKMT, PHF12, MRPS26, SYT11, PNPLA7, SMG6, SPATA31J1, BCAS2, MRPS18C, EXTL1, SARDH, GFM1, C8orf76, PRDX4, CDC26,
CHMP4B, PFAS, UBE2H, EXOSC1, DPH2, GID4, NUP37, DCLRE1B, TMEM79, NFE2, CFAP126, BICDL2, ARMH1, XRCC3, ANXA7, GNA13, CHTF18, FXYD6, CNOT2, AQP5, NEK1, HAPLN2, LIN54, ATN1, PPP1R1A,
TRAF2, HARS2, TPGS1, R3HDM2, ROM1, HCFC1R1, TNPO1, TAMALIN, SRRM1, ASPSCR1, TMEM53, TXN, UNCX, DYRK1B, CBLL1, CHMP6, MCAT, GPR162, SLX4, SERPINB6, XRCC2, DMPK, DPF2, CAP1, RDH5,
FAM32A, GIPC3, MYO1H, GNL3L, RIOK3, SEPHS1, XRCC1, TMEM210, EPRS1, HOXC5, SCD, USP10, PA2G4, RAB11FIP3, TEKT4, RAD51C, ACO2, DAXX, GABPA, GHDC, RPUSD4, NACC1, CAPZB, SRSF2, CTU1,
GID8, ACAP3, MOGAT2, SLC25A33, GINS1, ITGB7, TBC1D10B, KRI1, TTF2, RNF31, EIF1AD, CTNNBIP1, CEP57L1, COMTD1, TAF1B, PLEKHG4B, ENY2, ATP5MK, AVIL, PAXBP1, IDH3A, EXD3, PNKP, KRT73, XYLT2,
BRK1, MRPL47, BRAP, EIF5A, MYBBP1A, TKT, NUBPL, RBM19, TRMT5, LIN28B, SGO1, PABPC1, CRKL, WNT1, NOL8, PPWD1, DBH, PFDN5, EAF1, CLTC, C9orf78, CHD1, GTF3C4, STUB1, ETFBKMT,
RHEB, MSLN, RBM22, SUMO2, BRD2, EID2B, AFF4, UQCRC1, SCAF1, WDR36, KMT5A, TM6SF2, SDHC, PRR35, GAL, PRKCSH, P2RX4, CACFD1, CFAP97, SLC39A5, KRT82, DNAJB6, PDE4DIP, FECH, REST,
EPS15L1, COX14, COMMD5, RPL9, OTOP1, MED27, MATK, MMP17, SAT1, SLC25A48, GALE, UBE2O, C1QTNF8, SPC24, MRPL27, UBAC1, PARD6B, TAF9B, TTK, WDR26, CMTR1, AOC2, SRP72, IFFO1, SURF2
